Organism: Homo sapiens
Source: Harmonizome dataset LINCS L1000 CMAP Chemical Perturbation Consensus Signatures
Set type: small molecule perturbation
Association: gene-small molecule associations by differential expression of gene following small molecule perturbation
Measurement: gene expression by L1000 assay

Increased expression (31):
MT2A, GCDH, MT1X, GPD1L, SLC25A4, SLC17A7, PCMT1, COLQ, TOR1B, MT1HL1, CFD, UCHL3, AKAP12, MT1H, TKTL1, TATDN2, PLA2G15, NOSIP, CACNA1I, FADS3, CCND3, ACAD8, EXOC2, OAT, MPZL1,
LIMD2, GNA11, ARHGAP29, RPS6KA1, COG5, CAMK2G

Decreased expression (20):
- ZNF710 (zinc finger protein 710)
- KEAP1 (kelch like ECH associated protein 1)
- CDK2AP1 (cyclin dependent kinase 2 associated protein 1)
- MAPK1IP1L (mitogen-activated protein kinase 1 interacting protein 1 like)
- PMF1 (polyamine modulated factor 1)
- ZNF141 (zinc finger protein 141)
- UFC1 (ubiquitin-fold modifier conjugating enzyme 1)
- SENP6 (SUMO specific peptidase 6)
- ZNF140 (zinc finger protein 140)
- ZFP64 (ZFP64 zinc finger protein)
- CTPS2 (CTP synthase 2)
- IKZF3 (IKAROS family zinc finger 3)
- MCM5 (minichromosome maintenance complex component 5)
- OBSL1 (obscurin like cytoskeletal adaptor 1)
- NLRX1 (NLR family member X1)
- SLC15A3 (solute carrier family 15 member 3)
- NBN (nibrin)
- SMARCA4 (SWI/SNF related BAF chromatin remodeling complex subunit ATPase 4)
- DPP3 (dipeptidyl peptidase 3)
- SPAG7 (sperm associated antigen 7)

Set: Fluoro-SAHA
